IVD
Homo sapiens, Harmonizome dataset CM4AI KOLF21J CRISPRi Gene Perturbation Atlas

isovaleryl-CoA dehydrogenase. Isovaleryl-CoA dehydrogenase (IVD) is a mitochondrial matrix enzyme that catalyzes the third step in leucine catabolism. The genetic deficiency of IVD results in an accumulation of isovaleric acid, which is toxic to the central nervous system and leads to isovaleric acidemia. Alternatively spliced transcript variants encoding different isoforms have been found for this gene. [provided by RefSeq, Apr 2009] (NCBI Entrez Gene Database, 3712)

Set type: gene perturbation
Association: gene-gene perturbation associations by differential expression of gene A following perturbation of gene B
Measurement: gene expression by RNA-seq

Increased expression (204):
IL12RB1 KNG1 IGFL2 OR51A7 SPINK4 CABP4 BTC TRIM10 CRB1 RAX SCN2B RXFP2 ROBO4 ACTL8 TBX21 SLC22A11 SIX2 HLCS HLX DNAJC5B GPR52 SLC26A9 PDYN HGD DDN
BSX SMIM9 CRX F2 PCGF3 LBX2 OXT HLA-DRB5 TRPC5OS TRPV6 HCRTR2 MYOM2 UMOD KCNJ5 LRCH1 PRL FKTN LILRB3 RSPO1 GPR21 TAL1 LGALS2 FAM90A11 PLCZ1 PAPOLB
FOXC2 XKR3 RTL1 UGT2B7 HTR3C DYNAP ROPN1 TMIGD1 ELOVL3 PHF10 OR1R1 THSD8 NOTCH2NLB TMEM238L MYMK ARMH2 NEMP2 CCN3 GNGT2 HAL OR2D2 STARD7 NHLRC4 DMBX1 TMEM235
SLC22A25 CUL2 FCGR2B SPMAP1 TNFRSF17 EDAR SLC45A2 HSPB6 MYOC PTN BLNK C9 NR0B1 MS4A13 ATP2B3 ARMS2 NPFF SPDYC MTNR1B GALR2 PRSS57 TCP11X1 PAGE4 MAB21L2 TTC9B
DRD1 LMOD3 ISLR ISL2 P2RX3 SPATA4 GML IGFALS ZMYND10 PLA2G4E PHOSPHO1 DYTN MORC1 EREG ERICH3 TNR C11orf91 ASTL KDM2A SLC17A8 AHRR CASQ2 ETV3L LMX1B CXorf49C
LGALS9C ZNF831 GJC2 GOLGA8M LMAN1L NOTCH2 C1orf105 SCNN1B PRSS38 PRSS33 NT5C1B CTSW CTSE SLC38A8 CCNI2 SLC25A34 GCNT3 PRSS53 DHRS9 SGCA SNRNP70 ANKRD2 PRAP1 WFDC10A GNPTAB
FITM1 SLC10A5 MFN1 TEX38 DBH RNASE9 NEUROD4 SPAG6 ASCL2 ZNF648 SERPINC1 ANGPTL3 PIK3C2G SLITRK1 CHRNA10 TOPAZ1 C2orf78 AGR2 OR4D10 LRRC31 AGO4 NUTM2A ITIH2 RGR SP100
DDX4 MAEL HIC1 NMUR2 EPX CAV3 ARFGAP1 TMPRSS11E SOAT1 ODAPH TBX10 LCNL1 USP50 COLEC12 SCAPER MYCL SAPCD1 PVALEF ZNF583 MEDAG TBCK TYK2 CELF1 C1orf210 SDC1
CKMT2 TST IFFO2 KLHDC7A

Decreased expression (86):
ATE1, TERF2, NPIPB8, ATP1A4, HEATR4, LVRN, SLC10A6, CFAP52, ALDH8A1, PCDHGA11, PFKFB1, GJD2, RPL18, OC90, CHADL, TAL2, ZNF285, NRN1, IRF8, CD68, PTGDR2, IVD, KYNU, GGACT, PRG4,
REP15, SPINT4, DDX25, FBXL22, CHRNA9, AJM1, CHP1, ORM2, CFAP299, WNT2, ACSS1, FOXN2, TDRD12, MINAR1, JSRP1, SNTN, SLCO5A1, DOK7, WDR64, TBC1D30, ALX4, STAT2, TCEA3, CEP162, ALPG,
CCDC177, NICOL1, ATXN2L, ARMCX4, ARSB, TTLL9, OXCT2, EIF4H, ABCC1, NUTM2E, WDR70, PCDHB16, AGO3, PEX3, IHO1, METTL23, OAZ1, EDF1, ORMDL1, TMEM253, MZF1, DR1, TMLHE, CNN1, LBP,
DHTKD1, C11orf24, FANCE, ANKLE2, EXTL2, GRAMD1A, DNAI3, IFI27L2, NT5C, CDK18, KIF2A
